AA92593
Homo sapiens, Harmonizome dataset DeepCoverMOA Drug Mechanisms of Action

Link: https://pubchem.ncbi.nlm.nih.gov/compound/847007
Set type: drug perturbation
Association: gene-small molecule associations by differential expression of gene following small molecule perturbation
Measurement: protein expression by mass spectrometry

High expression (100):
RRAGB, RHOB, SLC35A3, HBA1, PTPRK, RNF5, DSTN, TRAM2, PRX, RPLP1, EEF1A1, EIF3K, CORO2A, NANS, RNF14, TBC1D13, DTWD2, COMTD1, SYNE1, TIMP3, TPCN1, LYPLA2, RNASEL, MAU2, VTN,
SLC26A2, FBXL17, POTEE, ANKRD46, EPHA1, TTLL4, QSOX1, ERH, VAV1, INPP5E, NDUFAF3, ZKSCAN1, MBTD1, CSTF1, ACAP3, CYB561, MT-CO2, SRD5A3, RNH1, F5, KHK, LRRC20, F2, PRRG1, METAP1,
TLE3, FABP5, DBR1, HAUS2, POP5, EWSR1, NAA20, QTRT1, MRPL35, TUBB2A, MIS12, SP1, EYS, FCF1, ZNF407, VEZF1, USP6NL, HAUS4, DCTD, FSIP2, EXT1, GINS2, RPP14, NR2C2AP, MOB4,
NAPA, RBMS1, RIMOC1, BRD9, RMND5A, KIF2C, GALNT14, LATS2, ZNF414, RAP1GDS1, P3H4, EIF6, ATP6V0D1, LASP1, LPIN1, CCN2, CTBP2, ZNF623, ELAC1, MIF4GD, ATP6V1B1, RACK1, EML3, RNASE4, ADPRH

Low expression (95):
MARCHF7, OTUD5, ANP32A, PEBP1, CBFA2T2, C1orf52, TBCA, TSSC4, ZYX, WTAP, JPT2, MAX, MBP, LYSMD2, C6orf47, SIMC1, TNFRSF10B, RELB, TPM4, GTF3C6, SRSF9, MSRB2, MT1E, STMN2, SPATA33,
MT1X, NRBF2, ZWINT, CNPY2, RCN1, NOPCHAP1, BCL9, MED4, CD2BP2, ZNF428, NDUFA8, FAM89A, GTF2A1, ATP5IF1, JPT1, CROCC2, DERPC, STMN1, BCL9L, UBXN1, FCHSD2, PRDX4, ACYP1, MRNIP, TFAP4,
PSME1, EIF1AD, SSR1, PDXK, CUL9, FTH1, BAG3, MT2A, FUBP1, TPM3, KHSRP, PFDN2, SERINC1, AURKAIP1, NDUFS6, CFAP36, ANP32B, CPLANE1, CRTC1, MTFR1L, TTC9C, FOXC1, CRELD2, PSMD9, CD63,
FSTL1, SELENOI, FBRSL1, ISY1, CALU, SOD1, S100A10, POLR3K, RIOX1, CD46, TPM2, MZT2A, SKA3, RPIA, POLR1H, TRIP11, IFT43, BIRC5, IGFBP2, IGBP1
